CPC005 A375 6H-etoposide-10.0
Homo sapiens, Enrichr library LINCS L1000 Chem Pert

Set type: genes differentially expressed after treatment with a drug or compound
Resource: https://clue.io/

Up-regulated or higher (215):
TGFB2, ZWINT, EDEM3, XBP1, ZXDB, OAT, BCR, DHRS7, MPC2, DENND5B, GET1, CCND2, LOC100505650, KIR3DL1, NPM3, CERS4, CCL25, ADCYAP1, ATXN2L, PRKD3, RTN3, ARMC1, BTF3P11, DOCK9, GPR22,
DTNA, DTL, HAVCR1, CACNG4, PSME4, BCL10, NOSIP, BIN2, DERA, ELAC2, GYPA, ARSD, SHTN1, RAC2, GPR107, HMGA2, ARIH1, PHKB, CYP51A1, DDB2, VWA7, EMC7, ART1, CHD8, JPT2,
CDKN1C, ASPA, LOXL3, GUF1, STXBP1, DGCR11, EN1, HACL2, DCAF11, CDC27, FAIM, DLEC1, CACNG5, SYK, TAF1A, CEACAM1, C6orf62, ITGB4, EIF4E, NOX4, CCDC177, LDAH, KCND3, CDC20, LAP3,
CALU, AKR1C3, COPZ2, ETF1, ADAMTS7, CEBPD, ALDH18A1, CHMP4A, P4HTM, PWP1, ATP5F1D, CEP72, HLF, ARL4A, IGSF9B, MAP7D1, APOOL, MARS1, AP2S1, EPB41L3, ESR1, AQP1, ATG9A, ATP6V1F, TBC1D1,
UGCG, ARID5B, WASHC3, HEMK1, PRCP, ITGBL1, UBE2C, NABP1, ATXN10, CCR9, ITM2B, EIF1AX, PSMD10, HUS1, SRSF11, AGO2, APOC1, AURKA, HOMER2, ELAVL2, GTF2H2B, CLDN7, ARL8B, ANXA11, HFE,
KCNF1, CAPN10, GALNT2, ATF1, FZD3, NOS3, PPP1CA, ENC1, ATOSB, ABCA6, DUSP5, NR1H2, ATP11A, DGCR6L, RAD50, CCDC59, HNRNPA3, TAF4, ASB1, ATP2B3, ITGB5, ABLIM1, DSG2, CD84, CEP83,
RNGTT, CREB3L1, ZXDC, ARHGAP33, CCHCR1, ABCA5, DDX31, CLN8, NTHL1, C11orf71, NR0B2, RAP1GAP, BCLAF1, BRWD1, HTR3A, NTRK2, CBX3, CYP4A11, B4GALT4, CD28, KRT10, AZIN1, NPM1, ITGB3BP, AASS,
ZNF768, CBLL1, BZW1, UTP14A, AK2, NR0B1, BAMBI, DR1, POLR1C, ARL6IP1, KAT8, CARMIL1, ATP1A1, HNRNPAB, RASGRF1, ATP2C1, REG1CP, AKR1B1, NRG1, ARHGAP35, FAH, TCERG1, HYMAI, DDX28, MYOZ2,
H2AC11, NR3C1, KIF18B, ITPR1, HNRNPH3, CMAS, SLC14A2, TSKU, DCUN1D4, DNAAF2, GGA2, FOXC2, HNF4G, AMDHD2, GNL3L

Down-regulated or lower (116):
ABCD1 ACOT13 ACOT7 ACTB ACTR5 ADO AKIRIN2-AS1 AKR1A1 ALDH9A1 ANKRD12 ANXA2P1 ANXA2P2 AOAH AP3S2 APAF1 ARHGAP32 ARHGAP33 ARHGEF40 ASB1 ASF1A ASMT ASS1 ATN1 ATP5MG ATP5MJ
ATP5PB BABAM2 BAD BAIAP3 BBS4 BEX4 BHLHE40 BHMT BTN3A1 CACNB1 CASP10 CBLB CD33 CD47 CD81 CD84 CDH18 CDKL5 CEP135 CES3 CIC CLEC7A CNIH1 CNTLN CNTNAP1
COL11A2 COL4A6 COL5A1 CREB1 CRK CRNN CRYBB1 CYP1B1 DAXX DDR2 DEGS1 DENR DIAPH1 DICER1 DNAH3 DNPH1 DUSP3 EBP EGFR EIF4G1 EIF5A ELMO1 ENOPH1 ESRRA ETFB
FAM184A FASTKD5 FERMT2 FH FRMPD4 GABRR2 GATA3 GFI1B GMIP GORASP2 GPATCH3 GPR25 GTF2A1 H2AC8 H2AZ2 H2BC5 H2BC8 HBB HGF HROB IGF2R KCND3 LINC01565 LSR METTL4
MRPL44 NALF2 NGRN NPRL2 OXCT1 PRUNE1 PTPRC RNH1 RPAP1 RPL39L RPN1 RUVBL1 SPDL1 STAMBP STAT5B TFDP1
